Gene list: O-Glcnac Transferase Renders Cdk9 GSE116778 2
Species: Homo sapiens
Database: Enrichr library RNAseq Automatic GEO Signatures Human
Study: GSE116778
Set type: genes differentially expressed between conditions of a GEO RNA-seq study

Up-regulated or higher (250):
RPS4Y1, ZNF256, COX4I1, TMA7, ATP5MG, ROMO1, RPL27, RPS9, CATSPERH, DPM3, VCPKMT, ZBP1, COXFA4, DDX39A, MT-CO3, RPS16, IDH3B, RPL7, RPL3, ADAMTS1, PSMA2, RP3-425C14.6, GLIPR1, CD81, SLC7A5P2,
IKBKGP1, DIPK1A, CD320, RPL23, PSMB4, CDCA4P4, CCNB1IP1, AL513122.1, RPL21, AKAP17A, RPS29, B2M, ANKRD30BL, TMPPE, RBM14, AC010970.2, MT-ND2, RPL10A, DDI2, RPL39, AURKAP1, CLK1, MT-ND4, XXBAC-B476C20.11, DDOST,
RPL30, RALGAPA1P1, COX5B, MTATP6P1, JSRP1, RPLP2, MT-CYB, RNF138P1, MYL6, PDE11A, PRR34, RPL38, SSR4, MT-ND5, RPL13A, OAZ1, SLC25A39, NUBP2, SLED1, RPL5, RPL10, RPS12, ATP5ME, RPL36, RPL19,
RPS10, IRAK1BP1, RRN3P1, TUFM, CHCHD2, RPS13, RP11-30L15.4, RPL34, HNRNPH1, COX7A2, RPS25, WDR83OS, TMEM208, TNRC18P1, RACK1, HNRNPL, RPL32, TSSC4, RP11-437B10.1, RPLP1, ABHD17A, ZBTB7B, RPS7, RPS21, SERF2,
RPN2, ATP5MF, RABGGTB, RPL23A, EIF4A2, CLK3, RPS15A, SIVA1, RPL4, ZNF460, UBL5, MT-ND4L, PRDX3P1, TXN, MT-ATP8, RPL9, E4F1, OR7D2, SDF4, SEC61B, CRLF1, SFPQ, GPAA1, NDUFAB1, MT-ND6,
NDUFB7, RPS28, RPL29, RP11-430C7.2, BSG, MT-CO2, MT-ND3, RPS20, FLJ42102, CSPG4P12, PABPC4, ZNF792, EEF1A1, CCT6A2P, COX7B, FARP1, RPS10-NUDT3, RPS8, RPL29P14, COX6B1, ATP5F1B, RPL17, COX6A1, EXOC3L4, RPS11,
RPSA, EIF5A, RPL18, IGFBP2, RP11-950K24.2, RPL35, MT-CO1, RP11-378J18.6, SNHG32, NRBF2P5, NDUFS5, RPL12, UQCR11, ZNF8-ERVK3-1, UBA52, CTD-2192J16.17, AUP1, NDUFA13, EEF1G, HSP90B1, IGFBP7, NME2, ZSCAN25, RPS19, MAGEA2B,
RPLP0, ARGFXP2, RPL11, MT-ND1, NDUFAF5, RPL9P8, YPEL5P2, CTD-2083E4.5, CLPTM1L, ATP6V0B, FAU, YBX1, RPS5, CSNK2B, RBM15, PPIB, RPL8, ZNF548, G6PC3, SNX32, RPS3, U2AF1, PPP1R14B, UQCRQ, ZNF567,
ZC3H12A, ADAM15, TAF1D, RPS18, RPS15, RPS24, RANBP1, SYT10, MT-ATP6, HNRNPA1, RPL37A, OST4, NDUFB2, TYRO3P, ELOB, RPL23AP42, GUK1, NNAT, ACAA1, CCNL1, ATP5F1E, GNAS, HNRNPDL, RPS14, IGSF6,
RBM14-RBM4, COX8A, RPL31, RPL35A, COX7C, SNURF, RPL27A, RPS26, RPL28, RP11-475I24.7, RPL7A, NDUFV1, RPL15, RPS3A, RPL41, GPX4, COX6C, RP3-468K18.6, RPL18A, CCT6A3P, RPL37, SLFN12L, RBM4, PANK4, SRP14

Down-regulated or lower (250):
ADM2, AFF1, AGO2, AHCTF1, ANKRD17, ANKS1A, APPBP2, ARHGEF37, ARID2, ARID5B, ASXL2, ATF3, AURKA, BAZ1A, BCDIN3D, BCL2L11, BPTF, BRD3, C1orf116, C1orf74, C21orf58, C21orf91, CAMSAP2, CBX2, CCDC117,
CCDC121, CCDC9B, CCND1, CCNE2, CDC42EP4, CDK13, CDK5R1, CEBPA, CEP295, CHAC1, CHSY1, CITED2, CREB1, CRK, CSNK1G1, CSRNP2, CTTNBP2NL, DCP1A, DCUN1D4, DDI2, DDIT3, DDX59, DENND4C, DENND6A, DIDO1,
DNAAF2, DNAJB1, DSTYK, DUSP16, EFNB2, ELF1, ERCC4, ESCO1, FADD, FAM217B, FAM53C, FBXO28, FOSL2, FOXJ2, FRAT1, FZD8, GCNT1, GDPD1, GID4, GOLPH3L, GOPC, GPATCH11, GPR157, GSK3B, GTF2E1,
GXYLT1, HEXIM1, HOMEZ, IER2, IGIP, IL1R1, IL6R, INTS2, INTS5, IP6K1, IQCC, IREB2, IRF2BP2, JMY, JOSD1, JRKL, KAT14, KCTD21, KDM2A, KDM5B, KHNYN, KIAA0040, KIAA1217, KLF3, KLHL24,
KLHL28, KLHL8, KMT5B, KRCC1, KRIT1, LARP4, LATS1, LCMT2, LENG9, LMO4, LRIF1, LSM11, LYSMD3, MAFB, MAP3K9, MAT2A, MBP, MBTD1, MED13, MEPCE, MFAP3L, MFHAS1, MOB3A, MRTFB, MTF1,
MTNAP1, MTUS1, MYCL, NAPEPLD, NCOA5, NIPBL, NKX3-1, NPAT, NR2F2, NSRP1, NUFIP2, NUP153, ONECUT2, OTUD7B, PABIR1, PANK3, PARP16, PEX11A, PIK3R1, PIK3R3, PKN2, PLPP6, PNRC2, PPM1H, PPP1R10,
PPP1R3B, PRKD1, PRR14L, PRR15L, PTAR1, PUM2, RAB11FIP2, RAB23, RAPH1, RBBP6, RFXAP, RHOU, RIC1, RIPK1, RMI1, RNF24, RNMT, RP11-439M15.1, RSF1, RUMY1, RUMY3, RUMY4, S100PBP, SACK1G, SACS,
SENP2, SIK2, SIRT1, SLC19A2, SLC30A4, SLC38A2, SLCO5A1, SLFN5, SLITRK6, SMARCAD1, SMCR8, SOCS7, SOS1, SOWAHB, SOWAHC, ST3GAL1, STC2, STK40, STX19, TAOK1, TBC1D20, TBC1D2B, TBK1, TFAP2C, THAP5,
TIGD2, TMEM170A, TMEM170B, TNRC6A, TRIM26, TRIM27, TRIM36, TRIM56, TRIM68, TRMT1L, TSC22D3, ULBP1, UPF3B, USP37, VANGL1, WAPL, WASL, WDCP, WDR5B, ZBED8, ZBTB37, ZBTB38, ZC3H10, ZC3H13, ZC3H4,
ZCCHC2, ZCCHC24, ZFP62, ZKSCAN2, ZKSCAN8, ZMYM1, ZNF107, ZNF146, ZNF148, ZNF253, ZNF260, ZNF302, ZNF33A, ZNF367, ZNF397, ZNF589, ZNF607, ZNF609, ZNF616, ZNF623, ZNF646, ZNF680, ZNF740, ZNF784, ZZZ3
